Organism: Homo sapiens
Source: Enrichr library RNAseq Automatic GEO Signatures Human
Set type: genes differentially expressed between conditions of a GEO RNA-seq study

Up-regulated or higher (250):
AASDH, ABHD4, AC006486.9, AC093642.5, AC109486.1, AC240274.1, ACBD5, ACMSD, ADD3, ADGRG2, AGAP10P, AKAP7, AL022067.1, ANAPC13, ANK3, ANKRD36C, ANO5, AP000769.1, APOL4, ARHGAP21, ARHGAP29, ARID4A, ARK2N, ARL17A, ASB14,
ASLP1, ATP6V1C1, BIVM-ERCC5, BLOC1S5-TXNDC5, BRAP, BRCA1, BTG1, BUB1B, C17orf75, CCDC121, CCDC66, CCDC88A, CCNA1, CCNG2, CDCA2, CDK5RAP2, CDKN3, CDNF, CENPH, CFAP184, CHKB, CHML, CHURC1, CILK1, CLDN11,
CLK4, CNTNAP3, CTAGE7P, CTC1, CTD-2545G14.7, CTD-2568A17.1, CYP2R1, DGKE, DGKH, DSTNP2, DUSP16, DUXAP9, DYNC1LI2, EDEM1, EEF1A1P5, ELAC1, ELF2, ENG, ENOPH1, ERLEC1, ETAA1, FAM177A1, FAM228B, FBXO32, GCFC2,
GH1, GPRC5A, GTF2H1, GTF2IP4, GUF1, H2BC18, H3C2, HIKESHI, HMOX1, HRK, IAH1, IDE, IFT22, IGF2BP3, IL20RB, IMPACT, INCA1, ING3, INO80B-WBP1, IPO5P1, JADE1, JRKL, KIAA1143, KIAA1958, KIFAP3,
KLF10, KLF7, KLF9, KLHL11, LARGE1, LAT2, LCN15, LRRC37A2, LRRC74BNL, LSM12, MCF2L2, MCOLN3, MDM4, METTL25, MMS22L, MSL3, NAP1L3, NCOA4, NCOA7, NGEF, NIPSNAP3B, NOL8, NPIPA5, NR1D2, NR2C2,
NUAK1, NUTM2D, ORC5, PCDHGA11, PCMTD2, PDS5B, PGM5, PIAS2, PIGW, PIK3R3, PLA2G12A, PLCG2, POLR3G, POM121B, PPFIA2, PPIL4, PPP2R5A, PPP4R4, PPWD1, PRIM1, PRMT9, PRRG4, PRRT2, PTK6, RAB11FIP2,
RAB9A, RAP1GAP, RASGEF1B, RFX5, RIGI, RIOK3, RIOX2, RMI1, RNF13, ROCK1, RP1-152L7.5, RP11-123K3.4, RP11-12J10.3, RP11-27I1.4, RP11-286N22.8, RP11-43F13.1, RP11-466H18.1, RP11-526D8.11, RP11-544M22.13, RP11-603J24.9, RP11-73M18.2, RP4-539M6.19, RP5-862P8.2, RPL41P2, RPP30,
RSBN1L, RUMY4, SAT1, SCAND2P, SDHAP1, SELENOP, SEPTIN14, SETD6, SHLD2P3, SIKE1, SKAP2, SKIL, SKOR1, SLC25A40, SLC26A10P, SLC30A5, SLC36A4, SMAD6, SMG1P3, SNX14, SORD2P, SPDYE10, SPDYE2, SSBP2, SSPOP,
SSR1, STAG3L2, STOX1, STX1A, STX3, SUCLA2, SULT1A4, SVBP, SYT16, TBL1XR1, TCEANC2, TECRP1, THAP6, TMEM38A, TMTC4, TMX2-CTNND1, TOB1, TRIP4, TSC22D1, TSGA10, TTC39C, TVP23C-CDRT4, U2AF1, U47924.6, UACA,
UAP1L1, UBA6, UBL3, USP12, USP38, USP45, UST, UTP15, VTN, XRCC2, XRN1, ZC3H7A, ZCCHC14, ZNF273, ZNF37BP, ZNF484, ZNF519, ZNF66, ZNF772, ZNF808, ZNF815P, ZNF92, ZNG1A, ZSCAN12P1, ZSCAN32

Down-regulated or lower (250):
GNB1L, AC243587.1, SCAF1, MEX3D, TMEM175, DVL1, SLC33A2, CBX4, GET4, COX8A, MAD2L2, PRSS23, GUK1, DOCK11, CCDC124, INTS1, PAXX, GADD45GIP1, TSPO, POLR2L, ARL4C, CHTF18, CSNK1D, QPRT, TOMM40,
NPDC1, LSM7, MSX2, SLC2A8, SP8, CYP2S1, EEF2, ATAD3A, ADISSP, LMF2, TELO2, ZSCAN22, TBX3, PSMA7, RPUSD1, TCF7, FOXB1, DCAF4L1, TRABD, CXADR, TUBA1A, MED25, MAP2K2, BSG, CCND1,
MRPS26, BCL2L2-PABPN1, PPAN, TTYH3, CEMP1, PDE4D, ALDOA, SLC25A22, ZNF703, ZNF274, SEPTIN5, C1orf122, ARHGDIA, SLX9, FKBP8, FBXO31, FAM3C, CPSF1, MVD, COL4A2, NPHP3-ACAD11, PTGR3, BLOC1S4, PPDPF, MSX1,
XYLT2, H2AX, PAK4, POLD1, CORO1B, HNRNPA0, NCKAP5L, GTPBP6, TMED9, FSCN1, EEFSEC, DGCR6L, CD81, BAIAP2, RRP7A, FNDC10, MZT2A, LRP5, ADRM1, MRPL23, CLPTM1, PPP1R16A, TIMM13, EIF3CL, MZT2B,
ZNF428, EMC10, RTL8C, RHOT2, MRPS24, GPAA1, POLR2E, BRAT1, MPST, DUS3L, RP4-583P15.15, SDC1, PIEZO1, GPX1, NDUFA13, WBP2, HOXA11, COLEC12, CDC37, RAC3, ACTN4, PRSS35, ENDOG, SLC5A2, LY6E,
SLC38A12, RAVER1, ZNF385A, HOXB8, RABL6, NUBP2, CACNA1H, LOC102724560, SCRIB, AXIN2, VASP, KDELR1, EPN1, CTBP1, RPS6KB2, LAMTOR4, COPE, LOC102724594, DST, RABAC1, RAB1B, RP11-864I4.1, SLC7A8, SCAMP4, RNF43,
DUS1L, FAM222A, CTNNB1, RECQL4, LETM1, KLHL17, RPL8, AURKAIP1, TUBB4B, NKD1, CCDC62, RBM38, ABHD17A, JMJD8, HOXA13, LA16C-306E5.2, FZD10, CCDC107, GRAMD1A, LRP3, TANC1, RNF126, E4F1, SH3GL1, SDF4,
NOSIP, CALCB, ZNF503, HMGN2P5, ARID3B, FAM174C, GRK2, CKB, NELFA, HOXB5, MYO10, TFAP2C, PLOD1, GLIS2, ENO1P4, TNFRSF19, ARL6IP4, RPS15, ZNF593, C19orf25, LEF1, DPYSL4, MAGED4B, BOP1, GSTP1,
GNB2, NRP1, PHLDB2, RBM42, CHPF, ANKRD31, CTU2, DACH1, VIM, MRPL4, NHERF2, CH507-9B2.3, SLC25A6, MIF, TSHZ1, MRPL12, REXO1, TSSC4, HLA-C, CTSD, HES4, LRPAP1, PIGQ, COL6A1, WDR24,
PRMT1, DKK1, IPMK, PPP4C, CDC34, ESS2, ATP5F1D, ABHD8, IDH3G, TBCB, STK25, GPS1, TONSL, SULT1A3, ABCC10, CCN1, NDUFS8, TECR, CCBE1, HSF1, NUTM2A, CAPN15, CLPP, RAB40C, NACC1

Gene set: Evolutionarily-Conserved Wnt3 Sp5 Hydra GSE121317 7
Study: GSE121317
